Organism: Homo sapiens
Source: Enrichr library RNAseq Automatic GEO Signatures Human
Set type: genes differentially expressed between conditions of a GEO RNA-seq study

Up-regulated or higher (250):
ABI3BP, AC002398.9, AC004057.1, AC110615.1, ADAMTS8, ADAMTSL4, ADISSP, ADM, AHSA1, AKT1S1, ALPP, ANKRD1, ANXA8, AOC2, AP000275.65, APBB1IP, AQP5, ARC, ARHGDIB, ARMCX7P, ARPC3, ATOH8, AURKA, AVPI1, BAD,
BMP5, BRF2, BST2, C11orf98, C1orf122, C4BPB, CACYBP, CADM4, CALCR, CARD16, CASP4, CCN5, CCNB1, CCNB1IP1, CD55, CDC20, CDC37, CDCA8, CDH1, CDK18, CDK7, CENPA, CHAC1, CHORDC1, CKB,
CKS2, CLIC3, CLIC5, CNN2, COL11A2, COL1A1, COL8A1, COMT, CORO7-PAM16, CRNN, CSKMT, CSRNP1, CSRP2, CST6, CTC-435M10.3, CTD-2192J16.22, CTD-2369P2.12, DEDD2, DEF6, DNAJA1, DNAJB2, DNAJC2, DOHH, DPP4, DUSP14,
EDN2, ELF3, FKBP4, FSTL3, GFER, GPRC5B, GRINA, GUCA1B, H1-2, H2AC19, H2AC6, H2BC11, H2BC12, H2BC18, H2BC5, H2BC6, H4C8, H4C9, HBE1, HBEGF, HKDC1, HMGN5, HSBP1L1, HSPA1A, HSPA1B,
HSPA4L, HSPA8, HSPB1, HSPB8, HSPD1, HSPH1, ICAM1, ID1, ID2, ID3, IFI6, IFT46, IGFBP3, IGKC, IL18, IL32, IRF3, ISOC2, ITGB2, ITIH3, JAGN1, JMJD6, KHDRBS3, KIF20A, KIF7,
KISS1, KRT17, KRT33B, KRT81, LACTB, LAYN, LCN10, LLGL2, LOC102724594, LRRC20, LRRC75A, LTB, LUM, LYRM4, MAGED1, MAP1LC3B, MAP2K3, MAP3K14, MCRIP2, METRNL, MGARP, MISP, MMP28, MPV17L2, MRTO4,
MUC1, MYBPH, MYL1, MYL4, MYL9, NCAPGP2, NFKB2, NFKBIB, NFKBIE, NGRN, NME1-NME2, NTN4, NUAK2, OLR1, OPN1SW, OR10A3, PDRG1, PEA15, PGF, PHLDA3, PIMREG, PKIG, PSG1, PSG5, PTTG1,
QPCTL, RABGGTB, RANGRF, RASSF1, RASSF7, RBM42, RCAN1, RELB, RHOD, RP1-186E20.1, RP11-281O15.7, RPL12P14, RPL23A, RPL27A, RPS12, RPS19, RPSA, RRAD, RTL3, SAA2-SAA4, SCNM1, SDC2, SDCBP2, SELENOM, SERPINH1,
SERTAD1, SIT1, SLAMF7, SLC13A3, SLC1A3, SLC25A38, SLC7A10, SNRPA1, SOWAHD, SPHK1, SPINT1, SRGN, SRM, STING1, STIP1, SUSD2, TACC3, TAGLN, THAP3, TMEM130, TMEM139, TMEM156, TMEM160, TMEM256-PLSCR3, TMEM45A,
TMEM71, TMIE, TNFRSF6B, TNNC1, TNNI1, TNNT2, TPM1, TRAF2, TRIM29, TRIM74, TRIML2, TRMT61A, TSPAN13, TSPAN8, TTC9, TUBA4A, TUFT1, UPK3B, VSIR, WNT10A, YDJC, ZACN, ZFAND2A, ZNF296, ZYX

Down-regulated or lower (250):
AASS, ABCA1, ABCA2, ABCC3, ABCG1, AC090094.1, ACSL5, ADAM8, ADAMTS12, ADAMTS14, ADCY6, ADGRF1, ADGRF5, ADGRG1, AFAP1, AKAP9, AL109923.1, ANGPTL2, ANKH, ANKRD26, APCDD1L, APOL6, ARHGAP26, ARHGAP29, ARHGAP32,
ARHGEF4, ARL4C, ARPIN, ASB2, ATAD5, ATM, ATP11A, ATP2B2, ATP8A1, BCL2L11, BDP1, BTAF1, BUB1B-PAK6, C1QTNF3-AMACR, CA12, CARD10, CASP8AP2, CCDC144BP, CD22, CDC42BPG, CDON, CELSR2, CEMIP, CEP250, CHD9,
CHST15, CIITA, CLDN2, CLIP4, CLMP, CLSPN, CMKLR1, CNIH3, COL6A3, COL7A1, CRYBG1, CSF1, CTD-2331H12.8, CUL9, CYP1B1, DDX60, DENND4A, DHFRP1, DLG5, DMBT1, DMXL2, DNA2, DNAH2, DOCK4, DOCK9,
DOP1B, DPY19L2P2, DTL, DUSP4, E2F2, E2F7, EEA1, EFNB2, EHF, EIF1AXP1, ELFN2, ELOVL6, EMP1, ENTPD5, EPB41, EPM2AIP1, ETV1, FAM111B, FAM20C, FASN, FKBP5, FZD1, GDF5, GLI3, GOLGA8A,
GPR68, GRAMD1B, H6PD, HEATR6, HELZ2, HIC1, HIPK2, IGSF3, INSIG1, IRF2BPL, ISM1, ITGA2, KCTD12, KIAA1217, KIAA1671, KLF13, KLF6, KNTC1, L1CAM, LAMA3, LAMA5, LDLR, LIPG, LPCAT3, LPIN1,
LRP8, LRRC15, LRRC3, LRRC37A4P, LSM12P1, LTBP1, LTBP2, LY75-CD302, MAP4K4, MARF1, MCM5, MCM6, MEGF9, MINDY2, MYH16, MYLK, NAV1, NBEAL1, NBEAL2, NGFR, NHS, NOP9, NOTCH1, NOX5, NRP1,
NTNG2, NUP210, OPLAH, OR10Y1P, OR2C3, OTUB2, PADI1, PADI4, PAK6, PAPPA, PAQR8, PC, PDP1, PER3, PFN1P2, PITPNM2, PKD1, PLAT, PLEKHA6, PLLP, PLPP3, PLXNA1, PLXNA4, PNPLA3, PPEF2,
PROM2, PTCH1, PTGDS, PTPRE, RAB27B, RASA1, RASD2, RBL1, RESF1, RIGI, RIPK4, RNF144A, RNF213, RP11-1212A22.1, RP11-1319K7.1, RP11-188C12.2, RP11-195E2.2, RP5-1022E24.6, RRM2, RSAD1, RTEL1, RUNX2, SAMD9L, SARDH, SATB2,
SCD, SECTM1, SEMA6B, SH2B3, SH3PXD2B, SH3TC2, SHH, SHISA2, SLC37A2, SLC6A6, SLCO4A1, SNED1, SORL1, SOX4, SOX9, SPEG, SPRY4, SREBF1, STAG1, STARD9, STMN3, SUCLG2, SYNE2, SYNJ2, SYT2,
TARBP1, TENT5C, TGFA, THBS2, THRA, TIMP3, TLE3, TMCC3, TMEM135, TMTC4, TNC, TNIK, TRIB2, TSPOAP1, VIPR1, WASH5P, WNT7B, WNT9A, WWTR1, ZBED6, ZBTB38, ZCCHC24, ZFC3H1, ZFYVE28, ZMIZ1

Gene list: Combination 17-Aag Belinostat Mda-Mb-231 GSE129944 1
Study: GSE129944
